FOXRED2
Homo sapiens, CM4AI KOLF21J CRISPRi Gene Perturbation Atlas, Harmonizome

Up-regulated genes (232):
KDM4C, PCYT1A, TAS2R19, PPP1R27, H4C14, C1QTNF9B, PNOC, MAP3K7CL, RRH, PAX7, SLC12A8, RAPGEF4, ARHGAP20, FAM240C, CD6, LTBR, NUTM1, CLEC4G, ADRA2A, NPPC, UTS2R, FABP1, CLASRP, SLCO2B1, KIAA1191,
NPB, NTRK1, NRN1, SCRT1, TREH, CLEC14A, TRPM8, CSTA, ERVW-1, DCTN4, TAS2R5, KCNA5, GPR149, SERP1, TUBA3D, S100B, DGCR6, ERCC8, CACNG3, CCDC195, SORBS3, CRB1, NUTM2D, KCNT1, LRRC17,
COX7A1, XKR3, EXD1, GLS, BDKRB1, PRR15L, CARNS1, MAP3K6, CRELD2, THNSL1, FBXW9, BCL2L15, GBP3, TNFRSF6B, GOLGA8B, TIGIT, SRPX2, DUOXA1, ADCY4, ELOVL2, UTS2B, AMDHD1, ADAD2, ZIC4, GRIK4,
SGCA, NANOS2, GNG13, TEX15, OR13A1, TCAF2, TMEM82, IL9R, OR8A1, OASL, C10orf53, LRRC10B, CEP295NL, ALOXE3, CYB561A3, IGF2, SPDYE8, KYNU, WFDC8, SLC6A18, H2AC1, SLC10A4, SPATA22, SLC16A6, P2RX3,
C22orf42, NHLRC4, UBA7, VWA5B2, SLC5A9, AKR1B15, ITIH2, MGAT3, SMIM36, REEP1, KIAA0586, ARF1, SMAD3, ZNF782, CFAP45, BEST3, MYH7B, TERF1, TRAF3IP3, SLC22A10, SYNE1, JAG2, SLX1B, PCCA, RIMBP2,
ADAMTS20, AOPEP, TNNI1, CD8B2, APOH, C1orf54, LOC122319696, PRSS55, GC, ZNF217, ZW10, TPM4, PRELID2, LCN15, POLA1, NPIPB8, BCLAF3, CPB2, CACNA1S, TTLL8, FCGBP, HMX3, PPP1R14C, OR51M1, CEP170,
RAMP3, GBP6, DEPDC7, COX8C, HBG2, CIST1, NXF3, HSD3B7, ARSH, HMGN2, MUC6, SH3BGRL3, DEFB131A, DOK2, KRTAP4-1, PDYN, C1QL3, CCL25, PRSS33, TPPP3, LOC107986837, PCDHA11, KCTD4, ACOD1, C11orf16,
TSPAN8, ROPN1B, ALG10B, DCAF8L2, DBF4, FAM167A, FOXP2, DIPK1C, BMP5, SP2, CEACAM8, AJM1, CGB7, SKAP1, TRIM77, FZD1, SOWAHB, MSH2, DMRT1, S100Z, ERAP2, PLAC9, SPDEF, APTX, SERPIND1,
NUDT1, SRGAP3, OR7D2, LRTM2, PTPRH, PKMYT1, MMP12, SPAAR, BTBD16, PIK3IP1, PIWIL1, FAM180A, C17orf107, CA9, CALHM1, FGD6, SPMIP3, CPB1, ACVR1B, HSPA1L, IFIT2, RNF114, MYL3, SLC2A3, POU3F3,
MEF2C, GBX2, GPR34, CCDC198, ERFL, MUC15, HRCT1
